# Cell-essential genes in KM12

Organism: Homo sapiens
Source: BioGRID ORCS
Library: Avana (CRISPRn, knockout, Cas9)
Format: Pool, negative selection
Genes scored: 17670
Analysis: CERES
Hit criterion: Score.2 (FDR) < 0.05
Study: Meyers RM (2017), PMID 29083409

To identify gene hits at an FDR < 0.05, ORCS estimated FDRs for the CERES Avana dataset using customized gold-standard positive and negative sets of genes. The custom positive set included genes essential in at least 90% of cell lines in both the CERES Avana dataset (PMID:29083409) and the 10 lines included in Bertomeu et al. (PMID:29038160). The custom negative set included genes essential in zero cell lines from one of the two datasets and in <=10% of the other dataset.

Hits (2037):
POLR2L, TXNL4A, RAN, TBC1D3C, RPL12, YRDC, PSMB3, WEE1, RPS20, POLR3A, CDC123, PSMA3, RPL23, FARSB, PSMD7, CHAF1B, SNRPD1, SARS1, PRPF19, KIF11, CDC20, POLR2A, RNPC3, ATP6V0C, COPA,
GINS2, SMU1, CDC45, PSMA6, EIF2S1, BUB3, KPNB1, RPL37, DONSON, DNAJC17, THAP1, LRR1, RBM22, SF1, COPB1, MASTL, EEF2, SS18L2, POLE2, PSMD14, LUC7L3, FAU, PRELID1, SRSF2, RPA1,
COPS6, NCAPG, UTP4, BUD31, DBR1, DDX56, VPS25, CCT3, PSMA1, PCBP2, NIP7, ANAPC11, MMS22L, LSM2, DHX8, PHF5A, SUPT6H, HAUS1, RPAIN, RNGTT, GUK1, RRM2, RPL9, RUVBL1, SNRNP200,
RPL4, SNRPF, YARS1, MYC, POLR2J, ZNHIT2, AARS1, PDRG1, CHMP6, GINS1, PPWD1, TRMT112, ATP6V1B2, PRPF38B, ETF1, ECD, YJU2, DTYMK, PAFAH1B1, SF3B4, SF3B5, PSMB4, PSMB5, WDR43, MAK16,
MED30, TBC1D3H, PCNA, POLR2E, SNRNP25, CCT4, POLR2B, CDC27, RPL27, SF3A1, MTBP, ANKLE2, POLR2I, ZMAT2, RPP21, SPC25, MDN1, WDR82, RPL18, POLR3H, BRF2, CDCA8, CDK1, PSMD6, NCBP2,
GEMIN5, SPC24, MRPL21, CSNK2B, CDC5L, NEDD8, SNAPC1, RACK1, PRPF8, VCP, PLK1, PUF60, YARS2, POLR2D, CPSF4, XAB2, RPS13, MTREX, ALDOA, DUT, INTS11, RPS9, RPS25, POLD3, SNRPA1,
POLR1C, PSMB6, SNRPE, PSMA2, ACTL6A, RPS29, RFC2, SNRPG, SMC2, NSF, CDC7, PELP1, SUPT5H, PSMG4, RPS11, SF3A2, DDX49, ESPL1, DTL, SBDS, EIF3A, SPOUT1, PMPCA, TARS1, NDC80,
CIAO3, RPL8, TOP2A, CDC16, PFDN2, DYNLRB1, UTP15, RPL10A, RPL5, MARS2, KARS1, CHEK1, CDK7, NARS1, RPS6, RRM1, CLTC, SAP30BP, POP5, SNRPC, SNRPB, NUDT21, SEC13, GPN2, XRCC6,
VARS1, EIF5, INTS3, RMP64, DHX37, NEDD1, HNRNPK, PMPCB, EIF3CL, ATP6V1A, NUP133, MED11, SLC7A6OS, BIRC5, PRPF31, PCF11, RUVBL2, URB1, MRPS18B, OSGEP, THOC7, NUF2, CCNA2, SF3B3, SDE2,
SSU72, PSMA5, MCM7, NUP93, CFAP298, ATP1A1, CENPW, EIF1AD, NOP58, TAF6, ATP5ME, AURKB, EXOSC8, ISCU, SNRPD2, SLU7, PSMA7, BUD23, ZPR1, RPS18, ATP6V1F, RPL24, EIF3E, PSMD4, MRPS21,
TFAM, PSMD3, AIRIM, DPAGT1, GPN1, IK, PSMC5, FARS2, DNM2, NUP43, RACGAP1, SCAP, CARS1, TOMM40, RPLP0, DYNC1H1, TRAPPC1, SOD1, MRPL33, CDAN1, SENP6, CDK9, CDC23, RBM8A, RPL7,
CIAO1, CHD4, NUS1, XPO1, MRPS23, CWC22, COX7C, RPP40, POLE, WDR74, SSRP1, PWP2, EARS2, POLR3B, CKAP5, PSMC3, HSPA9, PRPF6, CPSF1, SRP54, COPS5, ZBTB11, MARS1, RPP30, KRI1,
NOC3L, RARS2, ORC6, UBE2M, RPA3, PRIM1, RBM25, RPS19, CDT1, GRB2, TUBGCP2, ZNF830, TRNT1, RPAP1, CHMP2A, COPB2, WDR7, GTPBP4, RFC3, PRPF38A, PPP1R8, RNMT, PMF1, PAK1IP1, WDR75,
ATP2A2, NACA, SNAPC5, MRPL4, CENATAC, SFPQ, U2AF1, EIF3B, TRRAP, UBTF, NOP2, ATP6V1G1, CENPK, CHERP, DHDDS, RCC1, POLR3K, DDB1, RPL17, NDUFS5, TANGO6, SEC61A1, LTO1, RPS28, GINS3,
SNU13, PSMC2, TONSL, USP5, U2AF2, RABGGTB, COPE, TIMM10, SNRNP70, PSMD13, RPS15A, PCBP1, SNW1, CRNKL1, DDX41, DAD1, RPL14, SRSF7, RPA2, RPLP2, RRP12, TOMM22, CAPZB, HSPA5, AFG2B,
TIMELESS, FOXD4, RAD21, CLP1, EXOSC6, NFS1, TSR1, EIF3G, POLR1A, SNAPC3, POLD1, DYNC1I2, INTS6, MRPL43, SRBD1, TRAPPC3, CTCF, HYOU1, HAUS6, LSM7, UPF1, HINFP, TMED7, RPL11, SRSF3,
HNRNPC, RPS3, DDX27, SAE1, NDUFB10, IMP4, PELO, RBM48, PAXBP1, ELOB, INTS9, UBL5, BUB1B, UTP20, HAUS5, DNAAF10, MRPS6, RSL1D1, RPS16, RPL35, DDX54, MED22, RPL19, AHCTF1, SASS6,
EIF3I, MED8, SNAP23, MCM4, ARMC7, WDHD1, EIF3M, TBCC, RSL24D1, SCD, H3C15, RPL3, GSPT1, ARIH1, RPS8, RPP14, PDCD11, NOL10, NIFK, ANAPC2, VARS2, SNAPC2, CNOT3, EPRS1, ISY1,
HMGCS1, MCM5, RIOK1, TTC27, PRMT1, BRIX1, FBL, LSM8, CRCP, WBP11, POLR2C, ALG2, TRAPPC4, TCP1, U2SURP, MIS18BP1, BORA, SMG1, TXN, PFDN6, TARS2, LETM1, CTDP1, ROMO1, EIF2B3,
PRPF3, PABPN1, HSPD1, WDR18, SYF2, ABCF1, MRPL38, MRPL57, CMPK1, MRPL16, MRPL36, MCM2, GTF2A2, CYC1, TNPO3, ATP6V0B, HSPE1, PSMC6, DARS1, RPL13, LYRM4, IARS1, YKT6, TAF1C, COPG1,
CCNH, CHMP5, TFRC, BYSL, RPL32, ISCA2, RAE1, SNRNP27, EIF3D, MIS18A, HEATR1, RPS27A, NAPA, COPS4, MNAT1, PPP1R10, TPX2, PSMD11, CTPS1, TMA16, POLR2G, NOP56, AFG3L2, WDR12, PPP1R11,
LONP1, RPS14, TRPM7, PPP1R15B, RBBP5, RCC1L, KIF18A, DDX24, ALG11, DDX55, DHX15, INTS7, PTCD3, CDC6, TAF7, RPL7A, SART1, THOC1, NCBP1, PSMG3, TFB2M, CLNS1A, SMN2, MTPAP, NUP214,
QARS1, ERH, METTL16, MRPL39, NOL9, FNTB, FIP1L1, POLA2, GTF2B, PHB2, WDR55, MRPS11, TAF5, SCFD1, UQCRH, EIF4A1, TUT1, VPS13D, DDX23, ARCN1, RPL27A, RPS24, CPSF3, MRPS24, MED6,
SACM1L, PSMA4, GARS1, TBCB, PSMB2, UFD1, SRP14, ICE1, MED4, PHB1, COPS3, MRPS12, PKMYT1, HARS1, GRPEL1, UQCRC2, MRPL10, NELFB, GPN3, COX17, GTF3A, NDUFB6, UQCRFS1, MAT2A, NMD3,
WARS1, USP36, TICRR, NRDE2, COX5B, CCT2, DHX33, GTF2E1, CYCS, MRPS14, WDR77, NPLOC4, NRBP1, SYS1, SNF8, NXF1, PRORP, SMARCB1, NLE1, ARL2, MRPL41, ANAPC4, GMNN, DCTN5, MRPS9,
TINF2, IPO11, ILF3, PRELID3B, HARS2, SNRNP35, LRPPRC, RPS17, IMP3, CSTF1, ZMAT5, MAD2L2, NVL, TARDBP, ECT2, XRN2, PPP1R2, CHAF1A, SEH1L, MVK, NMT1, RPL18A, PAM16, SMC4, SUPV3L1,
HDAC3, EFTUD2, PCID2, VMA22, GOSR2, SDHD, FEN1, TPR, H2BC11, GNL2, SMG5, DDX10, MFAP1, NOP10, EIF3H, PRC1, MRPL49, CPSF2, MRPS7, SBNO1, GRWD1, UPF2, CENPN, MRPL12, BCS1L,
RPL31, PTPN23, NUP88, SF3B1, KIF23, BRCA2, RAD17, VPS41, RBM28, SEM1, UTP3, URI1, TBCA, CIAPIN1, DDX47, RABGGTA, NCAPD2, MCM3AP, NAA50, POLR2K, EIF4A3, MRPL34, DPH3, RAD51D, ELL,
INTS4, NOB1, NDUFA8, GMPS, MED17, RPS15, EXOSC10, SMG6, AP2S1, NAE1, TUBGCP5, CIAO2B, GAPDH, RRS1, TICAM2, USP8, SRSF11, ANAPC1, MTOR, NDUFS1, PPP1R12A, TRIAP1, BDP1, CHCHD4, PLK4,
TBCD, MRPL53, SRSF1, RPF1, NOP16, MYBL2, RPS3A, ALG14, EXOSC5, CDC37, SNRNP40, UBA2, MRPL45, ANKRD20A2P, COPS2, EXOSC4, SYMPK, TUBB, POLR3F, PSMD1, GTF2H4, GEMIN6, IPO7, FAM86B1, PES1,
TWNK, DCTN6, MED10, EEF1G, NUP85, ZC3H18, COX5A, BANF1, PPP4C, TUBGCP4, MRPS16, DHPS, WNK1, DDX42, CCT8, RPL38, RPL37A, ABCE1, ADSL, RAD9A, EXOSC2, POLR1B, COG3, OR4F4, SMC3,
PFDN1, ATP5F1D, RBM39, MRPS5, FCF1, TOP3A, NFYC, SON, SUPT16H, GBF1, ATR, CACTIN, INTS5, RPL26, NOL7, NUTF2, SF3A3, RTTN, NSA2, ATP5F1E, VMA12, ELP6, MRTO4, HAUS4, SAP18,
PRPF4, UBR4, UBE2N, NCAPG2, METTL17, RRP15, EEF1A1, KRABD5, DDX59, PSMC1, PHAX, RAD51, FMC1-LUC7L2, ESF1, ZC3H8, MRPS35, NCAPD3, WRN, BCLAF1, PAF1, EIF6, DNAJC9, MRPL18, PSME1, NDUFB4,
PDAP1, TUBG1, NDUFA11, NDUFS2, ERAL1, FECH, NUP205, ELAC2, RBM19, RPLP1, CHORDC1, IFITM3, DMAP1, PRMT5, SARS2, RPAP2, CSE1L, CCT5, NOP14, NDUFA2, CCDC86, KANSL3, PPP1R7, EBNA1BP2, UTP18,
VIRMA, EP400, MCM3, BMS1, SHQ1, WDR3, ELP3, PRKRA, USPL1, NDUFB8, RPL23A, H2BC13, PNPT1, DHX36, GET3, PIK3C3, NOTCH2NLA, RPS23, CENPH, PPAN, RBM14, HNRNPH1, EIF2B2, COA7, ATP5F1B,
RAB6A, AURKA, INTS1, ZNF492, SREBF1, NDUFAB1, COX6C, MEPCE, RPS12, RPN1, PFN1, TTC1, SPCS3, EIF2B4, MRPL14, ESS2, EIF5A, NDUFB3, ACTR8, CCND1, RBBP4, MRPL15, TRAPPC11, POLR3E, SART3,
CMTR1, ISG20L2, NOC4L, RPSA, EWSR1, RBM17, SNIP1, LTV1, IPO13, TSG101, HAUS3, POLG2, COPS8, MRPS34, MRPS22, ATP5PO, SRRM1, POLR3C, PABPC1, DHX16, DARS2, LSM3, PYROXD1, LSM6, GEMIN4,
SMNDC1, HNRNPM, PSMD2, DHX9, NAA15, SDHC, NAT10, ST20-MTHFS, ZNG1B, FNTA, MIOS, KRR1, AARS2, MRPL27, PRPF40A, ELP1, WDR46, PSMG2, GINS4, ZNF407, ATP5PB, DSN1, CDIPT, SNRPD3, NOL8,
RPS5, ATP6V1D, RGPD6, RANGAP1, BRD4, TTC4, INCENP, NRF1, MRPL55, STX5, ZNG1E, AP2M1, CHCHD1, CCNB1, MED1, AFG2A, SNRNP48, MRPL9, PREB, AQR, SLC25A26, RPS27, MTG2, RUMY2, CEP192,
CEBPZ, POLR1F, ERCC2, MRPS28, FBXO5, TRAPPC8, EXOSC3, NUP62, SPDL1, CCNK, NDUFC2, ATP5MF, UBA3, GPS1, NDUFS8, EIF4E, ARGLU1, RBBP6, RPL36, COPZ1, OIP5, MRPL50, BUD13, CPSF6, SRCAP,
CUL2, PTPA, PPIL4, CS, PSMG1, NUBP1, BOP1, MED7, PPIL1, AQP7, SLC2A1, NDUFS3, THOC3, TNNT2, FAF2, RPE, ATF4, IARS2, RPL15, NSMCE3, XPO5, CDK11A, VPS18, ATP5F1A, TIMM13,
H2AC20, EIF2B1, BRF1, GRSF1, RBBP8, ACTR2, POLG, CSTF3, PHF12, GTF2A1, RNASEH1, ARF4, RTF1, GGPS1, ILF2, EIF4G2, MED26, CDC40, ORC1, MRPL2, SDHB, MED9, CEP131, NUP153, RFT1,
MRPL28, DIS3, TFIP11, FAM133B, MRPL32, MAGOH, PKM, NOL6, RPUSD4, WDR5, RPL7L1, RPTOR, CDC73, KAT8, EXOC3, XRCC5, MRPS26, NDUFA10, TTK, SF3B2, UQCRC1, PLRG1, MRPL13, COQ4, MRPL54,
TUBB4B, MRPL3, AHCY, H2BC14, NPIPA1, CINP, TOPBP1, TPRKB, MMS19, HNRNPU, ZCRB1, PPIL2, TTI1, PPA1, SDAD1, UQCRQ, H3C13, MAU2, SUMO2, NOP9, LSM4, UBAP1, SPATA31A6, DDOST, CTNNBL1,
NDUFB7, UQCRB, RPL6, POLR2F, AKIRIN2, SPCS2, WDR1, TRAIP, MOCS3, LENG8, LARS1, COA6, CEP43, ZNF676, ZBTB35, PPIA, DNAJA3, TUBGCP3, POLRMT, YJU2B, PGAM1, EIF2B5, ZNF559, FASTKD5, PDE12,
TIMM29, EFL1, TOP1, PNN, NUDC, TAF8, INS, HYPK, ZWINT, XRCC3, GNB1L, MAD2L1, EEF1B2, SEC16A, RPAP3, MPHOSPH10, PGS1, DCTN2, KANSL2, DAP3, NUP98, RTCB, TIPIN, RRN3, NDC1,
NUP155, LARS2, PWP1, SETD1A, CENPT, COG2, C1QBP, ATP5F1C, SUPT4H1, DBF4, SKA3, UMPS, ARGFX, TP53RK, MRPS31, MIS12, YEATS4, CWF19L2, MBTPS1, CRIPTO, PDCD7, WDR24, PPP2R1A, COX15, GOLGA8K,
CTNNB1, CLSPN, TBL3, KATNB1, NDUFV2, REV3L, CNOT1, NPAT, IMPDH2, MRPS27, CUL1, FLOT1, MRPL20, FDPS, RPS2, TPT1, PSMD12, SURF6, ATP6V1E1, QRSL1, RNF4, KAT5, TIMM44, SIN3A, TSFM,
POLD2, CHMP7, RBMXL1, GFM1, MRPL35, RNF20, H2AX, KIN, RFC5, OSTC, POTEG, FAM32A, SLC7A1, CCDC174, RBAK-RBAKDN, NHP2, SRFBP1, AATF, VPS28, DDX6, HMGB1, GFER, TAMM41, DENR, COASY,
STRAP, CNIH4, IER3IP1, NFYB, RBM42, LCE1C, UBE2I, PPP6C, TEDC1, RFC4, VMP1, ADSS2, POLR2H, MCM6, MRPS2, HAMP, COX18, STX18, EMC3, DIMT1, PARS2, ABT1, GTF2F2, SLC7A5, MED18,
EIF4B, DNAJC11, PRP4K, EXOSC7, TEX10, NDUFA6, MRGBP, GLE1, URM1, MRPL37, MRPL40, PFDN5, C19orf53, C9orf78, TSPYL5, EXOSC1, CAP1, CDC42, NCAPH, USP37, GGTLC2, SRRM2, SMG7, KRTAP5-7, ZNF574,
CENPA, PNO1, MRPL23, SETDB1, NUP160, MED29, TTI2, CFL1, PET117, MRPS10, BARD1, RPS7, MIMS1, SNAPC4, EIF4G1, NXT1, CEP97, NBPF3, SRP72, CACNB3, CDCA5, ANAPC5, KTI12, LSG1, SRRT,
NDUFB2, YY1, CHMP3, ACIN1, SEC61G, RRP1, TRAPPC5, ALG1L1P, SUGP1, NCAPH2, EIF3F, COXFA4, KCMF1, KIF18B, NUP54, MRPL19, FIS1, EXOC5, DDX28, JAZF1, SULT1E1, SF3B6, GSTT2B, OTOP1, MTRNR2L8,
PDCD2, SGF29, DNTTIP2, SRSF10, MRPL17, TIMMDC1, CHMP4B, RPL34, PSMC4, H2AC4, TAF10, TMEM167A, BANP, CPOX, SGO1, BCAS2, TROAP, MRM3, FAM25G, RPF2, ZCCHC9, PPARGC1B, GTF2H1, MRPS25, HMGCR,
PPP1CB, H3-3A, NAPG, IPO9, TUBB8, TRUB2, TIMM23, H2BC4, ACTR1B, INTS14, PPAT, HAX1, AGAP6, GTPBP10, HMGN2, SRP68, DDX51, TOMM20, MED19, ZFC3H1, E2F6, NDUFAF1, THOC5, MTX2, RIOK2,
SRPRB, WAC, H2AZ1, UROD, NELFA, MTRNR2L1, COX6B1, XRN1, DHFR, BCL2L1, EMC7, MFN2, YAE1, CENPC, PSD4, PPIE, RARS1, STON1-GTF2A1L, UTP23, NDUFB9, TLN1, SLC1A5, NUP107, NSMCE1, CFDP1,
POU5F1B, ZNF207, TERF2, TEDC2, VPS72, ANAPC13, GMPPB, SLC35G6, SAP130, H2BC6, SRP19, METTL14, TSEN54, GSDMA, NOM1, TSC22D2, ENSA, ZNHIT6, MRPL46, HIRA, NBAS, H2BC15, PNKP, AGAP5, FRG2,
SNUPN, TMEM258, ATL2, DDX18, ICE2, CDK2, DICER1, DDX11, UBE2D3, RINT1, INTS8, NPEPPS, PYM1, STIMATE-MUSTN1, PPP2R3C, NOP53, RTF2, PTBP1, HNRNPL, VPS33A, SLC35B1, LSM11, SPRTN, METTL3, VPS51,
PPP1CA, CEP68, CUL3, COX6A1, RAD51C, MED31, ZMYND8, KLC2, IFITM2, HAUS8, PRPF39, ATP5PF, COX4I1, ELP5, NDUFAF3, ACTR6, GABPA, CNOT2, TUBA1C, MDH2, RPS21, NUMA1, RIF1, COA5, DCTN3,
PDCD6, TSEN34, PLA2G10, NDUFB5, AURKAIP1, ZNF254, MRPL24, COG4, ZNG1C, BIRC6, 729574, COX19, SLC25A3, TPI1, PTPMT1, AK6, PI4KA, RPL36AL, UTP11, CAB39, ZNF816-ZNF321P, CBLL1, MYBBP1A, TBCE, MZT1,
ACAD9, CTU2, NUBP2, CHMP1A, LIG3, NME6, SKP2, ZNF284, TIMM9, NPM1, TMEM127, DR1, CCAR1, VHL, RCL1, RNF8, COX11, ANLN, MED28, DPPA2, SCO1, CCDC59, ZNF468, CYB5R4, SPDYE2,
BRCA1, RBX1, ANAPC15, KRTAP4-2, EXOC8, RNPS1, CNN2, OR4K1, TMX2, NDUFC1, COG1, COP1, ALG1, MKRN1, EXOC7, WARS2, SSBP1, HMGA1, RHOQ, SLC39A7, GTF2E2, SLBP, DNAJA1, RNF40, SKA1,
RFC1, ZNHIT3, CPNE7, ACTR10, EIF2S2, DNM1L, PSMB7, YTHDC1, DHODH, NDOR1, TIMM22, YPEL5, NIPBL, TERF1, KNL1, RPL17-C18orf32, MED20, SINHCAF, CNOT9, MRPS30, LAMTOR2, CCT6A, GOLGA6L1, PALM2AKAP2, METAP2,
TRMT10C, HGS, MRPL1, GJA3, NOL12, SMARCE1, ALYREF, TIMCC, BHLHA15, MYO1H, DIDO1, ACTR1A, METTL1, EML2-AS1, HEMK2, C1D, THAP11, ZRANB2, DPPA5, PCIF1, RBM18, TRMT5, COX10, MCMBP, OLFML3,
MTCH2, MSTO1, HOXD13, E4F1, POP1, RPN2, SKP1, TADA2B, TTF2, PAICS, PSMD8, OGDH, DYNLL1, OR7A17, PRRC2A, MTERF4, CYP4F11, RGP1, ZNF253, PGD, EEF1E1, PPA2, NUDT4, PYURF, GTF3C1,
MYCBP, OR4S1, THG1L, EPC2, SRPRA, TUBE1, URB2, UQCC2, GOLGA8N, RPL41, ACTB, CYS1, KDM2A, GNL3, H2BC3, NUDCD3, SDHA, ELOA3BP, CLK2, NSL1, PPME1, RPL29, USE1, NPB, CEP152,
ATP6V1H, LINC03124, TAF6L, KRT10, PPY, RTRAF, RNF115, PITRM1, HJURP, SDHAF2, RABIF, WDR59, SLC39A10, BET1, WDR25, MT2A, NDUFS7, UBE2L3, MIPEP, TVP23C, DDX19A, UBA6, MTG1, NDUFA9, ATP6V1C1,
NDUFV1, METAP1, RCOR1, BTF3, SNRPB2, ATP5MG, PDE4DIP, OR11H1, NUCLEOLIN, PARN, EXOC4, H2AC8, WDR26, HSD11B1L, MRPS18A, POGZ, MALSU1, ARID2, CEP135, DET1, LRRC37A3, PTCD1, USF2, LAMTOR4, RSRC2,
BUB1, WRAP53, GOLGA6A, PSME2, CPAMD8, MRPS18C, USP7, EXOC2, TXNL4B, LSM5, CENPP, MGAT1, ORC3, SPDYE1, NAF1, DDX20, XRCC2, TTF1, NUP35, GADD45GIP1, COG8, MTERF3, KDM8, CLPB, ABHD11,
POLR2M, EPOP, TRIM49C, TFDP1, SERBP1, MRPL30, RNF14, NELFE, MINDY1, DDX39B, GALP, NGRN, AMFR, SRP9, SDC1, EXOSC9, HSD17B12, HUS1, ACD, KRAS, DSCR4, UTP25, MAPRE1, CCP110, AP1G2,
SLAMF9, NAA20, DNMT1, GAR1, UFM1, COX16, GCN1, CABP4, UXS1, CLDND1, STIL, OVGP1, POLR1H, CRLS1, NDUFAF4, OR1D2, WDR4, PIP5K1A, NOC2L, DNAJC8, CSNK1A1, YBX1, DLGAP3, KRT8, PPP2CA,
TMSB10, TEFM, EIF4EBP1, WBP1, IYD, DNAJB12, PSAT1, CEP85, ZNF335, HOXC10, PFDN4, NAA35, AP3B1, EIF3J, ZFP69B, EIF1, STARD7, SLC9B1, RRP7A, CCNL1, LTBP3, TMEM97, WDR33, VPS37C, TAF2,
KRTAP15-1, HECTD1, UBQLN4, LRRC37B, ATRIP, DPY19L2, IRX3, ISCA1, LTB4R2, CWC25, H2AC12, SCNM1, TACC3, POLR3D, CFAP20, PEF1, FDXR, DRG1, NCOA4, INTS15, ZNF33B, MRPL22, YME1L1, TWF1, YEATS2,
GPATCH1, CTR9, ARFRP1, WSCD2, NEUROG3, H3-3B, KEAP1, DDN, SFSWAP, NOL11, RICTOR, GEMIN7, EXOC1, CHTOP, ZNF442, MSRB1, MCRS1, SEC63, UQCR10, PNISR, PTTG1, CBX1, DDX21, HOXA13, TBC1D3B,
UBA52, SLC7A8, TAF1B, DDX46, CXXC1, GML, ZNHIT1, OR7D4, IGSF3, ANKRD36, TPP2, KRTAP5-9, RHEB, ORC4, SDHAF1, RPUSD3, FRG2C, AAMP, ZNF155, CIAO2A, EDC4, RBFA, GPR137, UQCC1, PRCC,
OR4F21, DTD2, ITGA4, DLD, RAB10, OR4A47, H2BC21, SNRPA, GPHRA, DCLRE1B, FDX1, NCKAP1, FGF10, RIC1, PSPC1, KIF14, ZW10, CARS2, ZBTB7A, SPTLC1, CLASRP, MAX, NHLRC2, OPA1, SARNP,
ATP6V0D1, MED21, SREK1, PRUNE1, VPS35, CD2BP2, RNF168, KRTAP9-4, IL12RB2, EIF5B, CASC3, GET1, PPIH, OR2T3, YPEL1, MPC2, CENPE, PACS1, GTF3C2, FPGT-TNNI3K, PIK3R4, EP300, NME5, STRN, DDX19B,
NOS1AP, MRPL48, MRE11, ANKRD11, ITGB7, KRTCAP2, SUGT1, POT1, MICOS10, NDUFA13, ASB4, USP10, INTS2, WDR70, ABHD17A, CDC26, LAMTOR3, CHTF8, NUCB1, TELO2, SET, DLST, POLR1E, STAT5A, COG7,
MYADM, CBLN1, PTPN11, TADA3, DCTN1, NEK6, ZNF236, SRSF6, TUBA1B, OR4K13, CRACD, GTF2H2C, COG6, PRDM10, AAAS, LENG1, CSDE1, DDX1, EPN3, ANAPC10, MSL1, PRAMEF5, LSM10, ATIC, PBLD,
ST13, COCH, ADNP, PAGR1, RRP9, FARSA, GPR61, SEPHS2, SLC25A19, ASF1B, GTF3C6, GTF3C5, ELOC, TSEN2, FCGR1BP, ZGRF1, MVD, CLUH, OR7A10, TOMM70, HSPE1-MOB4, PRAMEF6, PPP6R3, SLC35G3, EEF2KMT,
DERL2, TRNP1, ZBTB17, INTS13, TOR2A, TSC2, MED24, CA7, ING3, TGS1, PPRC1, HOXD11, PSMB1, SLC22A25, SKI, RFFL, FABP5, RMI1, ACOT12, ARL4D, PDCD5, POP7, TMED2, HS6ST1, PCED1B,
DNAJC19, SP2, ASL, GATA3, SRRD, SGPP1, FAM161B, MYG1, TMT1B, SKIC8, PRKAA2, MTRNR2L6

Cells: KM12 (Colonic Cancer Cell Line)
Setup: Timecourse, 21 Days
Phenotype: cell proliferation
